Lavendustin-A
Homo sapiens, Enrichr library LINCS L1000 Chem Pert Consensus Sigs

Set type: genes differentially expressed after treatment with a drug or compound
Resource: https://maayanlab.cloud/sigcom-lincs/#/Download

Up-regulated or higher (246):
NAT1, NPRL2, LY6D, MAGEA3, CNOT4, CREB3L2, HSPA8, ELF1, CFB, DPY19L1, THY1, COL5A1, DNAJA3, COLEC12, VWA1, SNAP25, STK32B, FN1, LY6E, FXYD3, SLC22A17, MRPS16, LYN, XBP1, B2M,
MAGEA12, LAMC1, RAB15, BEX1, ALDH1A3, REG1A, FAM234B, BGN, ANKRD10, CLCA4, ABCC5, GSTZ1, SIRT3, COL5A2, OLFML3, EHD3, CFI, GALNT7, GPNMB, FASN, IGFBP5, PLEKHA4, CCL4, MAGEA6, FBXW7,
GALNT1, TNFAIP8, NID2, C2CD5, NDN, RPS6KA1, REG3A, POU2AF1, MCM3, SCG5, TBX2, HSPA13, QPRT, A2M, ENPP2, HSP90AA1, NDRG4, SMAD7, ATP6V1H, RABEP2, SYT1, ADAMTS3, MRPS28, SLF2, RGS4,
LEF1, DUSP2, C2, PLA2G2A, CHL1, PLCL1, ID1, ADPGK, APOL1, SLC36A1, CALCA, DOCK10, EMILIN1, NPTXR, SERPINB2, KLHL21, COL6A2, PCGF3, HAPLN1, RGL1, RXRA, GATA3, HS2ST1, ABCA8, JCHAIN,
OAS1, SPCS3, WDR7, CLEC2B, IFITM1, LOXL2, CD79A, IGHMBP2, MRPS30, SRPX2, ATRNL1, FKBP11, IGFBP4, TMT1A, SLC26A2, ST6GAL1, FASTKD5, CALR, TRIB2, HSPA2, PLN, FOXO1, IFIT2, FUT8, PGAM1,
ID3, BHMT2, CRIP2, SNX10, MT2A, TIMP3, RNF128, STK10, HLF, MMP3, ELMO1, TNFRSF17, TLE4, DIO1, MSL1, CHI3L1, CBFB, ALDH4A1, GAREM1, AIM2, GAS7, IFITM3, SRGAP2, FAP, SLCO2B1,
SDF2L1, ERGIC2, MCOLN1, SCUBE2, HLA-B, COL4A2, INTS3, APOBEC3B, INA, CHST11, MT1X, MCM4, ADH5, UBE2A, IFITM2, SHMT1, CD53, PPIF, NID1, SPARCL1, FGB, NMI, LAPTM5, COL9A3, KCNJ15,
ARHGEF6, C1R, NAP1L2, SLC7A8, AMPH, LSM5, RGS5, LDB2, COL18A1, CHI3L2, ISLR, LYPLA1, EPN2, YTHDF1, PPP1R13B, SERPINI1, EPHX1, MCAM, FAM110B, DNAJC12, TNPO1, MT1G, ALDH1A2, IFIT3, UXS1,
ARHGDIB, RRP12, ABHD2, RHOH, GLDC, TM6SF1, PCSK1, COL3A1, STARD13, MZB1, TMEM70, OLFML2B, PLAU, F13A1, THBS2, HTR2B, FKBP5, EVA1B, TLR4, DDX21, MGP, GBP1, PTN, HOXD11, CSRP1,
PUF60, MMP12, VSNL1, TCTA, MFNG, MAN1C1, MT1HL1, RERE, EGR3, TCL1A, SHROOM2, MT1H, EPHB2, C1QL1, GMFG, BCHE, ABAT, SPOCK1, LAMA4, GNAS, HOXA10

Down-regulated or lower (245):
ACOT9, ACSL3, ACTL6A, ADAM28, ADARB1, ADD2, AFP, AGPAT5, AGR2, AHNAK, AHSP, AK1, ALDH2, ANOS1, ANXA1, ANXA3, ANXA4, AOX1, AP2B1, APOA1, APOB, APOC1, ARG1, ARL2, ARMCX1,
ARPP19, ASAP2, BAD, BASP1, BBOF1, BCL11A, BIRC3, BTBD3, BUD31, C2CD2, CAMP, CAPN2, CAV2, CCL19, CCL20, CCN5, CD36, CD55, CDC42EP3, CDCP1, CDS1, CEACAM6, CEBPG, CEP57, CETN2,
CFD, CFTR, CHMP2A, CHMP3, CHMP4A, CKS2, CLGN, COBL, COG2, CORO1C, CPS1, CPVL, CRY1, CSRP2, CST3, CSTA, CTBP2, CXCL8, CYCS, CYP51A1, DCLK1, DEGS1, DPYSL2, DYNLT1, ECT2,
EHF, ELOB, EPB41L4B, EPOR, EXPH5, EZR, F5, FAM114A1, FAM171A1, FBXO11, FCER1A, FHL1, FIS1, FOXG1, FTH1, FXR1, GALNT3, GALNT6, GAS6, GCA, GDPD5, GPM6A, GSTP1, GUK1, HBB,
HBS1L, HDAC9, HEBP2, HSPA4L, HSPB8, IFT57, IL32, INSM1, KATNA1, KCNN4, KCTD12, KDELR3, KLK11, KRCC1, KYNU, LCN2, LEPR, LGALS2, LRBA, LRP5, LTBP1, LTBP2, LXN, LYZ, MACROD1,
MAP1LC3B, MAP4K3, MAP4K4, MAP7, MET, MFAP5, MLF1, MN1, MNS1, MOCOS, MORC4, MPO, MSMO1, MSRB2, MXI1, MYH3, MYL12A, MYL6B, NBPF10, NDUFS8, NME4, NMU, NOTCH2, NOTCH2NLA, NQO2,
NTS, NUPR1, ODC1, OGFRL1, OSBPL1A, PALLD, PAM, PAN2, PAQR3, PCK2, PCNA, PDCD10, PECR, PEG10, PERP, PHC1, PHKA1, PHLDA2, PLCB3, PNMA1, PNRC1, POLR2G, POLR2I, PON2, PON3,
PPM1B, PPOX, PPP1R14B, PPP1R7, PRDX2, PRG2, PRPF4, PSMD2, PTGS2, PTP4A2, QPCT, RAB32, RAB40B, RAB6A, RAB9A, RGCC, RGS10, ROBO1, RPL35, RPS5, RTN3, S100A10, S100A11, S100A12, S100A6,
S100A8, S100A9, S100P, SAC3D1, SCD5, SCGB1A1, SCRN1, SELENOW, SF3B5, SGCE, SLC44A4, SLC6A14, SLC7A11, SLCO4A1, SOX9, SPA17, SPAG5, SPAG6, SQLE, ST6GALNAC5, STUB1, TCEAL9, TFF1, TM4SF1, TMC5,
TMEM231, TNIP1, TNNT1, TOB1, TOM1L1, TOX3, TPD52L1, TPPP3, TSC22D1, TSPO, TUBA1A, TUBB2A, TYROBP, UAP1, VLDLR, VNN1, VPS28, ZBED2, ZBTB18, ZDHHC11
